Gene set: CRCGN008_HEPG2_24H:C07
Species: Homo sapiens
Database: Harmonizome dataset Carcinogenome Chemical Perturbation Carcinogenicity Signatures
Description: 1,1,1-trichloroethane, technical grade 39.0 um perturbation at 24 h in HEPG2 (Carcinogenome)
Set type: small molecule perturbation
Association: gene-small molecule perturbation associations by differential expression of gene following small molecule perturbation
Measurement: gene expression by L1000 assay

Increased expression (89):
ADRB2 CHMP6 CCNA1 WDTC1 E2F2 INPP4B LCN2 SLC25A14 IKZF1 CCL2 SNAP25 LOC122526780 TIAM1 HEBP1 KDM5A SIRT3 IKBKE ANO1 SSBP2 GPATCH8 NSDHL DCUN1D4 PCBP1 UBE2D3 H2BC12
ARR3 NMU BPHL ADH5 CEBPD PLA2G4B TUBA4B AMBN PSMB8 GJD2 ERN2 UQCC1 TBP MRPL49 NPDC1 ALPK1 MMP1 MORF4L2 KRTAP5-2 TRMT5 GRPR NLRX1 JADE2 GABRR2 GNA15
FOS CD3E HSD17B7 ADCYAP1R1 LYRM9 KLF15 MPPE1 MAP3K19 CDK5RAP1 GDF5 NUDT2 ZNF232 VPS52 KLHL25 GNGT2 EOLA1 CEMIP NDUFV2 BIN3 GRIN2A PACSIN1 IRAK4 YTHDF2 UCMA DEF8
KRT9 CT55 DENND1C SHB RNASE2 PROP1 CDCA4 FTO KIR2DL5A TSPO CD5 STYXL1 KLHL29 DLK2

Decreased expression (46):
CCNB2 TLE1 UGDH C2CD5 CNDP2 TRIB3 NT5DC2 GTPBP8 LDHD CASP7 CDC20 IARS2 NISCH HMG20B ST6GALNAC2 GNAS GDF15 SLC7A5 RGS2 ALDH7A1 DDX3Y ZFYVE16 MITF S100A4 CHRNA5
NRIP1 ACAA1 PDE9A FEM1C MNX1 ALDH1A1 MYO5A SOBP NCK2 LAMP3 CCNB1 TBC1D22B ADAM15 CPSF4 AQP8 ZNF518A CCP110 CDKN2B ADAMDEC1 CD83 NOP53
